# MAPK1

Organism: Homo sapiens
Source: Harmonizome dataset LINCS L1000 CMAP CRISPR Knockout Consensus Signatures
Set type: gene perturbation
Association: gene-gene associations by differential expression of gene A following perturbation of gene B
Measurement: gene expression by L1000 assay

mitogen-activated protein kinase 1. This gene encodes a member of the MAP kinase family. MAP kinases, also known as extracellular signal-regulated kinases (ERKs), act as an integration point for multiple biochemical signals, and are involved in a wide variety of cellular processes such as proliferation, differentiation, transcription regulation and development. The activation of this kinase requires its phosphorylation by upstream kinases. Upon activation, this kinase translocates to the nucleus of the stimulated cells, where it phosphorylates nuclear targets. One study also suggests that this protein acts as a transcriptional repressor independent of its kinase activity. The encoded protein has been identified as a moonlighting protein based on its ability to perform mechanistically distinct functions. Two alternatively spliced transcript variants encoding the same protein, but differing in the UTRs, have been reported for this gene. [provided by RefSeq, Jan 2014] (NCBI Entrez Gene Database, 5594)

Increased expression (250):
DES, EIF1AY, KDM5D, ZBTB20, DEGS1, RPS4Y1, LPCAT1, SPON2, C7, PDZK1, RTN2, SERPINF1, EEF1A2, TBC1D16, ZBTB18, SLC24A3, RUFY3, GRB14, MATN2, CTSG, OLFM4, PLEKHA5, ZFP36L1, CRISPLD2, OLFML3,
SORBS3, SLC75A1, SRPX, REEP1, SLC18A1, HOXC6, CTBP2, ALDH2, NEFH, CYP1B1, SELENOP, NME4, OSR2, PDZK1IP1, ARG1, NAV2, CXCL12, STUB1, STON1, NFATC3, ACADVL, ZCCHC24, OLFM1, PDZRN3, CADPS2,
EPB41L3, TXNDC9, SYBU, CHAC1, MFAP2, MAFB, COL4A3, PPP2R3A, DKFZP586I1420, ANXA6, HLA-DQA1, ATP1A2, HSPB8, TUBB2A, DPT, KRT2, ASS1, TTC39A, SMTN, ESR1, ENPEP, TMEM176B, PCOLCE, CBS, PER3,
ZIC1, DDX42, NXN, PEX11A, ACTC1, RAMP1, AP2A2, PTGDS, APOD, FLNC, C14orf132, BIN1, STK10, LORICRIN, PGLS, EPHX1, PFKM, AMDHD2, AMOTL2, PLA1A, GSTT1, FLNA, BPHL, ADH1B, TSPAN8,
PACSIN2, XPNPEP1, UBR4, KCND3, MICAL1, LCN2, PLN, DSG1, ZFPM2, RARRES2, CXCL14, SLC2A4RG, TFPI2, CALML5, TIMP4, TYRP1, PLAAT1, CAMP, MYBL2, ANK2, SALL2, CLDN3, GPRC5B, CRYAB, SFTPA2,
FNBP1, TGFB3, OPHN1, NINL, IGF1, IL17RB, SLC44A1, AZGP1, MSRB2, NMU, MCM5, DDX3Y, PYCARD, TUBA1A, MSRB1, FIS1, CTSH, ASMTL, COL3A1, ALDOB, HIP1R, GPR137B, SCUBE2, NOTCH2NLA, UBXN1,
NSG1, MXRA8, FXYD6, CFD, CYP2E1, ERBB3, C6, GATM, PITX2, BCHE, AHNAK2, KIAA0232, ETFB, CYP3A4, CD36, EHHADH, ACP3, CCNF, SCD5, DHDDS, PTPN13, AGRN, PCGF2, ATP5F1D, RAPSN,
COLEC12, RAP2A, NVL, LIG1, CLIP2, MAZ, PLA2G4C, SDC3, DCLK1, QPRT, DSC1, VNN1, PIEZO1, CNN1, TSPAN15, EXOSC10, RAI2, CLCN4, TCTN1, MRPL23, PRG2, HAL, NAPA, SLC35E2B, AMPH,
INTS1, NCOR2, ARHGAP29, AP2S1, PPP1R1A, WDR13, RXRA, ARMCX1, FGFR1, GPX4, KRT1, TNFRSF21, FRZB, WSB1, FAM50A, PLXNB2, THAP11, CDCA4, WNT5A, MGP, TM7SF2, CCDC28B, PCP4, FHOD3, ARMCX2,
DVL1, IDH2, ADGRA3, GGA1, PALMD, NISCH, TECR, GRWD1, CLOCK, JAK1, SASH1, MGLL, ABCA5, ARHGEF10L, RUFY2, TM4SF4, ZW10, HLA-DPA1, IQCE, LTB, CPS1, DDX11, PDLIM5, SPG7, STAG2

Decreased expression (249):
S100A8, KRT7, KRT14, CA12, ADM, ITGA6, CA2, S100A2, IKZF1, EIF2S3, CD9, KRT17, GCH1, GLUL, CSRP3, SDC2, F2RL1, EMP1, KRT19, SERPINI1, CLDND1, IL1B, KRT13, TGFBR2, ACAT2,
ZNF395, MAGEA3, MRPS30, RGCC, PTP4A1, CNN3, CD34, SLC16A1, TM4SF1, HDGFL3, ADAM10, CD59, DHRS2, ALCAM, KRT15, KRT18, HK2, GLUD2, S100A9, GPX2, PHLDA1, GPRC5A, RGS4, DNAJA1, BTG3,
KCNN4, CD200, SERPINA1, ADIRF, CD69, FXYD3, AQP3, B3GNT2, CXCL3, NRGN, GJA1, CSRP2, MAP7, ISG20, CLCA4, DKK1, INHBA, PRKCH, HSP90AA1, NT5E, ABLIM1, NTRK2, NMD3, SPRR3, TMEM230,
UAP1, TPM4, CEMIP, CEACAM1, LRRN3, KRT5, MMP12, AREG, KRT8, RBM34, P2RX5, SLC25A14, PLPBP, RPS6KA3, SPTBN1, SELENOT, TMEM243, IMPA1, HEY1, IRAG2, CASP7, SPINT2, SLC39A14, STOM, LAPTM4B,
ENC1, DAZAP2, TIMP3, LTBP2, TRAM1, PMAIP1, XPO7, SULF1, HILPDA, PTGER4, VEGFC, PCNA, PLAU, CYB5R4, MAN1A1, ITPR1, RAB1A, MCL1, KRT23, SPRED2, BCAT1, GNG11, CXCL8, CYB5B, RELB,
FYB1, HS2ST1, KRT6A, EGLN1, SERPINB2, SLC31A2, PLAUR, CASP2, H2BC5, IL13RA2, ITFG1, IL6, GALNT12, CCND1, GZMA, KDM3A, IVNS1ABP, KLF5, CXCL2, SNAP25, DUSP6, SLC2A1, ACSL3, IL1RN, CANX,
AMIGO2, HPGDS, LBH, PNO1, RBBP4, LPAR1, TNFAIP3, COMMD3, IL6ST, UCK2, CARMIL1, SLC2A3, DNAJA3, ITM2A, EIF5, PIP, DDX3X, BTK, TSPAN5, MCTP2, CD55, KPNA4, ELMO1, NCALD, HSPA9,
FOXA2, HSPH1, KRT6B, GRAMD2B, ASAP2, GCNT1, RBMS1, PRPS2, SNAI2, PTGS2, RNF14, SLC14A1, BPNT2, THBD, MAN2A1, SPRR1B, PRNP, LRRC59, MNAT1, TM2D1, CTSL, COMMD10, RHEBP1, TRIB2, LAMC2,
RSAD2, ADORA2B, ENTPD3, ECHDC1, LPXN, CLU, SAT1, CHMP5, COG5, MRPL42, PLOD2, ACP6, SERPINB5, LITAF, ZNF586, CASK, CXCL1, CGRRF1, FDX1, COXFA4L2, DLG1, ERMP1, FNDC3B, PRF1, KLF4,
GTF2A2, EML4, UXT, MAT2B, SLC35G2, CMAHP, ARHGEF3, STK17A, PEA15, SOD2, CTSB, TOX, AGPS, KLF9, MUC5B, PHACTR2, RIT1, ALDH18A1, DLK1, MMP1, CD164, LOXL2, NGDN, PI3

Link: https://ncbi.nlm.nih.gov/gene/5594
